Organism: Homo sapiens
Source: Enrichr library Sciplex Drug Perturbation Signatures 2025
Set type: genes differentially expressed after treatment with a drug or compound
Resource: https://jaspar.elixir.no/

Up-regulated or higher (500):
SYNJ2, CEP350, HADHA, ZC3H6, TRAPPC9, FAF2, USO1, UBE2E1, MITF, STK40, PKN2, ABCC1, POM121C, ZMYND8, PHF3, ARID4B, LDLR, WDFY2, BRWD1, TMED3, SSR1, COPB2, ERN1, ADAM17, USP25,
OTUD5, MYO1D, NCAPG, PAAF1, NLRP1, HUWE1, BCAT1, KIF2A, SQSTM1, L3MBTL1, SLCO2B1, CHPT1, SRPK2, NRXN3, ELOVL6, RPLP1, TMEM41B, ELP2, CEP290, TCERG1, SERP1, LARP1, PIK3CB, NBAS, CDC73,
EXOC4, TRAM1, HP1BP3, ARID3B, SAPCD2, TRPS1, CLCN3, SYNJ1, UBE3C, HERC4, PTH2R, FAF1, SPPL2B, ASXL2, TEX2, CEP162, TENT2, IQCB1, EPRS1, RAI14, USP8, NMNAT1, COP1, SNX9, CAMTA1,
GCLC, PTK2, NIPBL, EIF3A, PRPF38B, RUFY2, BMP2K, XPO5, SLC25A16, CREB1, MARCHF1, PEAK1, TBCK, CCDC47, PRIM2, MTA3, SMYD3, RMND1, KYNU, EXOC2, DNAJB14, DIAPH1, LARP4B, HM13, NLK,
SEC62, EPC1, UBAP2, B3GALNT2, BCL2L13, SSBP3, SKA2, KMT5B, RHOH, DDI2, HEXB, SCD, TMEM168, TANGO6, SLC38A9, UBE2G1, COMT, USP54, USP48, SLC25A21, CSMD1, GPR107, SNF8, HPCAL1, IMMP2L,
SLC7A11, SGMS1, ATG7, WDR43, KANK2, P2RX1, TTC27, RDX, ATF5, MSR1, MAP3K7, ZBTB20, CLNS1A, TNK2, PHKB, RBMX, STXBP5, NQO2, CEBPZ, PPP1R12B, USP20, OBSCN, ATF6, ZCCHC17, TNRC6B,
CHD1, FNDC3A, HNRNPLL, UBLCP1, PPP1R10, SEC63, GPATCH2L, CNOT4, SLC7A5, UIMC1, MTOR, CAPZB, ERI1, TET1, PPIL2, EXT1, SETD5, SMC6, RPS12, EIF3H, SLC25A23, AP2A1, SCYL3, SYK, ARL5A,
RREB1, DOCK9, SRRM1, BRWD3, SRGN, CLOCK, SLC25A25, TCF12, MIA2, UBE4A, RAB10, ADAMTSL4, SCAND3, NFAT5, STX12, IWS1, GNB1, PRR16, TTLL10, ZFPM2, SHLD1, FANCL, STAT5B, LRRC41, USP3,
TTC3, GOSR1, MLXIP, HIPK2, NIBAN1, SAMD4A, AKAP12, SCAF8, CAPZA1, GABPB1, TIMP1, GALNT5, MBNL2, PIK3C2A, VWDE, XRRA1, TTC21B, RNF111, ANTXR2, GEN1, PIBF1, ZDHHC5, MICU1, ORC3, CEP95,
AAK1, FXR1, PJA2, SPRED1, DCHS2, TBL1XR1, GALNT12, UBN1, COMMD1, MARCHF8, PUM1, BLCAP, GMEB1, SEPTIN6, CPEB3, HSP90AB1, LRRC69, MIA3, ATP1B3, LARS2, MINDY3, TARS1, AFDN, H2AC6, ZKSCAN1,
NFE2L2, IARS1, ARMC8, SMG1, NEBL, SDF2L1, AKAP9, RELN, RIPOR3, RPS3, SND1, TMOD3, PCBD2, ZNF652, EIF2S2, WIPF2, PRPF8, GLG1, AGAP1, R3HDM2, FNDC3B, FUBP1, SRFBP1, NUP98, INSIG1,
LCLAT1, MYB, SLC9D1, SEC24C, NF1, SLC38A1, UBE2H, WAC, ABI1, KAZN, ST3GAL2, RESF1, NIPSNAP2, RUVBL2, RPL10A, SPATS2, KIF1B, CAB39, ARHGEF12, SUCLG2, VAC14, RPS6KC1, NDUFS1, FUBP3, P4HA1,
MARK4, RANBP10, ITGAV, GDA, CNIH3, SCLT1, ZBTB38, OSBPL9, GTF2IRD1, CCDC134, CYB5B, PPM1F, SH3BGRL, CAMKMT, STEAP1B, RPAP2, TNFRSF1B, MEF2C, SEC31A, HLCS, SFTPA2, INTS6, ANLN, ARHGAP6, HIVEP1,
ZNF627, MTO1, YARS1, SMURF2, FLOT1, ADAT2, SESN1, NCOA6, PIK3CA, PMS1, MIER1, SETX, FGF13, DNAJC3, ACTR6, MRPS5, HEPH, CANX, BCL6, POLE, STX18, USP47, ANAPC16, CBR4, PPP4R3B,
CNNM2, AQR, RBM23, MLLT10, SLA2, GSTO1, RAB3GAP2, DCAF7, BLZF1, SIK3, TBC1D23, DMXL2, PCMT1, ACSS2, SATB2, TXNDC16, MTDH, RELCH, TSEN2, BIRC6, VRK1, PIP5K1B, WDR27, COPS2, MGRN1,
SLC38A2, ATP11B, MELK, UGGT2, MTR, RPL31, SNX1, TMEM165, NRDC, ARL8B, VTI1A, PNPLA8, HEATR5B, UBXN7, RFX7, PARD3B, TASP1, CARD11, NCOA1, METAP2, MARK3, GOLIM4, NUDCD3, FBXL20, SEL1L3,
KLHL22, INTS2, SORT1, CBFB, INTS9, SMURF1, TMEM181, YEATS2, CNTNAP2, ATP5MF, ADGRV1, RB1, PPP1R12A, ATAD2, FBXL13, PTEN, AFF4, BLTP1, RB1CC1, PSMA5, NCAM2, EDEM3, WDR70, STAT3, CAPRIN1,
RACGAP1, RAD51B, BAZ2B, HMGCS1, G3BP2, RBM33, DSCAM, SAMD8, RTL10, AIG1, DNM2, AP3M1, FLT1, DDX39B, CEP192, NSMAF, KDM4C, DYM, ZFAND3, PMEPA1, DNAJC11, FDPS, TRIP12, CFAP36, RPS5,
PPP2R5C, HSPA5, TMOD1, PHACTR2, TOR1AIP2, EZR, MBD4, ZZZ3, KIAA1958, TLN1, EIF4ENIF1, TXNIP, TENM1, SUCO, FLYWCH1, VWA8, HBS1L, NSD3, USP6NL, RANBP1, SEC24D, RSF1, MED15, COPE, PHIP,
MON2, LIN54, TOX4, HIP1, POLK, ACTR3C, WDR26, MRPL45, ARIH1, SLC35F5, COA1, GRB10, SLC2A3, SPTLC2, PARN, TNNT1, MYO16, CTCF, FAM120B, SNAP29, SNRNP40, SLC33A1, POLR2J3, MARF1, SPIDR

Down-regulated or lower (498):
ABCA7, ABCC4, ABHD12, ABHD2, ABL1, ABL2, ABTB2, ACACA, ACAP2, ACBD6, ACOT7, ACTN1, ACTR2, ADAMTS14, ADAMTS3, ADAR, ADGRB3, AFG2A, AGFG1, AGPAT3, AHCYL2, ALG13, ANKRD11, ANKRD12, ANKRD13A,
ANKRD17, ANXA2, APLP2, APOC1, APOE, APOO, ARGLU1, ARHGAP21, ARHGAP24, ARL15, ARV1, ASF1B, ASH1L, ASPH, ASPM, ATAD2B, ATG10, ATG5, ATP11C, ATP2C1, ATP5F1A, ATXN2, AZIN1, B4GALT5, BACH2,
BAZ1B, BAZ2A, BBLN, BCAS3, BCKDHB, BCR, BDP1, BLTP2, BPTF, BRAF, BRCA1, BRI3BP, BSG, BTN3A3, CAPN2, CAPNS1, CAPZA2, CAVIN1, CBFA2T2, CCDC12, CCDC137, CCDC57, CCDC88A, CCDC91, CCT3,
CD164, CDC14A, CDC27, CDC37, CDCA2, CDK13, CDKAL1, CDR2, CDYL, CENPE, CENPF, CENPP, CEP295, CHD4, CHD7, CHLSN, CIZ1, CKAP5, CLASP2, CLPB, CLTC, CMC4, CMSS1, CMTM4, CORO1B,
COTL1, COX5A, COXFA4, CPEB1, CPED1, CPSF6, CREBBP, CRPPA, CRTC3, CSDE1, CTSD, CUL5, CUL7, CYBA, DENND4A, DGCR2, DGLUCY, DHX15, DLGAP4, DNAJB6, DNMT1, ECPAS, EEF2, EGLN1, EIF2AK1,
EIF2AK2, EIF2B3, EIF3B, EIF4A1, EIF4G2, EIF4G3, EIF5AL1, ELOF1, ESRRB, ESYT1, ETF1, ETV6, EZH2, FAM120A, FAM13A, FAM162A, FAM20B, FANCD2, FARS2, FLNA, FLOT2, FNBP4, FOXJ3, FUT8, FYCO1,
GABRG3, GALNT15, GAPDH, GART, GATAD2A, GATAD2B, GCC2, GCLM, GCN1, GFOD1, GLB1, GLCCI1, GMPR, GNGT1, GOLGA3, GOLGB1, GPHN, GRB2, GSE1, GTSE1, H3-3B, HBG1, HBG2, HDAC7, HDAC8,
HERC1, HERC2, HLA-E, HMMR, HNRNPR, HNRNPU, HNRNPUL1, HOMER1, HSP90AA1, HSPA9, IGF1R, IGF2BP1, IGF2BP2, IGF2BP3, ILF3, ILRUN, IMMT, IPO5, IPO7, IQGAP2, ITGB3BP, ITPK1, JAK1, JARID2, JMJD1C,
KATNBL1, KDM5B, KHDC4, KIAA0319L, KIF20B, KIF4A, KMT2C, KMT2E, KNL1, KPNA6, KPNB1, KRIT1, KRT8, LAMP2, LARP4, LATS1, LMNA, LNPEP, LPCAT3, LRCH3, LRRC61, MACROD1, MAML2, MAN2A1, MAP3K3,
MAP4, MAP4K5, MAPK14, MAPKAP1, MAST2, MAU2, MBOAT2, MCAM, MCM7, MDH2, MDN1, MED13, MED13L, METTL15, MFN2, MIB1, MICU2, MORF4L2, MPRIP, MSH3, MSI2, MTCH2, MTCL1, MTCL2, MTRFR,
MUSK, MYCBP2, MYL6, MYLIP, MYO1E, MYO3B, MYO6, NAA25, NASP, NAV1, NCBP1, NCOA3, NDE1, NDUFB7, NEDD4L, NETO2, NFATC3, NFIA, NOL9, NPEPPS, NUDC, NUP153, NUP54, NUP62CL, NUSAP1,
OAZ1, OGA, OPA3, PABPC1, PABPC4, PAFAH1B1, PAFAH1B2, PAIP2, PARD3, PARD6B, PCBP2, PDE8A, PDXK, PEX14, PHB1, PHC3, PHF6, PI4KA, PIAS1, PICALM, PIGU, PITRM1, PLCL1, PLEC, POFUT1,
PPARGC1B, PPM1E, PPM1H, PPP1CA, PPP1R9B, PPP2R2A, PPP4R1, PPP6C, PPP6R3, PPT1, PRAME, PRELID2, PRKAR1B, PRKAR2A, PRKCA, PRKCB, PRKCI, PRKDC, PRMT3, PRRC2C, PSMA7, PSTPIP2, PTCD3, PTGER3, PTK2B,
PTP4A3, PTPN1, PTPN7, PTPRJ, PTPRS, QKI, QSER1, RAB31, RAB3GAP1, RANGAP1, RAP1B, RAPGEF1, RARS1, RBBP4, RBBP8, RBM39, RBM6, RHEB, RHOT1, RNASE3, RNF214, RNF4, RORA, RPL15, RPL23,
RPL27A, RPL28, RPL30, RPL35, RPL35A, RPL8, RPLP2, RPS11, RPS16, RPS18, RPS19, RPS2, RPS6, RPTOR, RTN3, SACK1A, SAE1, SAFB, SAMD4B, SAMSN1, SCARB1, SCYL2, SDF4, SDHA, SEC24A,
SEH1L, SELENOF, SEMA4B, SENP6, SEPTIN9, SF3A3, SFPQ, SGO2, SH3BP5, SH3D19, SINHCAF, SIRT2, SLC1A5, SLC25A13, SLC25A2, SLC39A14, SLC6A6, SLC6A8, SMAD3, SMC1A, SMC4, SNRNP200, SNRNP70, SNRPB, SNRPD2,
SOS1, SPAG9, SPC25, SPIRE1, SPRED2, SREBF2, SSH1, ST6GAL1, STAT6, STIM1, STON2, STYXL1, SUSD1, SYNCRIP, SZRD1, TAF15, TAF4, TANC2, TAOK1, TAOK3, TATDN3, TBC1D5, TCF3, TEAD1, TENT4A,
TFR2, TFRC, TIAM2, TM7SF3, TMBIM6, TMCC1, TMEM117, TMEM127, TMEM131, TMEM267, TNIK, TNPO3, TNRC18, TOP2A, TPR, TPST2, TPX2, TRA2A, TRIM24, TRIM27, TTC28, TUBB, TUT4, UBAC1, UBB,
UBE2K, UBE2R2, UBE2Z, UBE4B, UBL4A, UBN2, UBP1, UBR4, URB1, USP32, VAPA, VASP, VIM, VPS13D, VPS29, VPS72, WDR47, WDR75, WRN, WWOX, XPO1, XPO7, XPOT, XPR1, XRCC2,
XRCC5, XXYLT1, XYLB, YTHDF2, YTHDF3, YWHAG, ZC3H3, ZC3HC1, ZCCHC2, ZDHHC14, ZEB2, ZMIZ1, ZNF106, ZNF124, ZNF207, ZNF292, ZNF326, ZNF407, ZNF609, ZNF789, ZNF83, ZNRF3, ZRANB3

Set: K562 FULVESTRANT 10UM 24H
